# CPC014 HEPG2 6H-ei-346-10.0

Organism: Homo sapiens
Source: Enrichr library LINCS L1000 Chem Pert
Set type: genes differentially expressed after treatment with a drug or compound
Resource: https://clue.io/

Up-regulated or higher (147):
ABI2, ADCY2, ADCYAP1, ADH5, ADRA1A, ADRA2C, AK2, AKAP13, AKR1C2, AMZ2, ANP32A, ANXA11, ARG2, ARHGAP28, ASB4, ASPN, ASRGL1, ATP11B, ATP2B2, BAZ2A, BCR, BNC2, C11ORF48, C5, CAPZA2,
CASKIN2, CCHCR1, CCL25, CD80, CDHR1, CFH, CGGBP1, CHRM3, CLN3, CLPB, CMAS, COL1A1, COQ8A, CRAT, CROCC, CRYGA, CRYGB, CRYGC, CXCL9, DICER1, DNAI2, DNMT3L, DPM2, DPYSL3, DTL,
DTNA, DVL1, EDEM3, EGOT, EIF5A, ERAP1, ERLIN1, FBXO11, FERRY3, FKBP1A, FN1, G6PC2, GAS2, GDI2, GJD2, GLUL, HAVCR1, HDGFL3, HEBP1, HLF, HNF4A, HNRNPH2, HOXA11, HRC, HSD17B11,
HSP90B1, IDUA, IGF1R, IL16, ITGB3, JAKMIP2, JUN, KBTBD11, KCNMA1, KIF5C, KLHL26, KPNA6, KRT5, LOXL1, MAGOHB, MAP4K5, MELK, MROH9, MVB12B, NPBWR2, NREP, NUDT7, NUP62, NUSAP1, OAT,
OR3A3, ORAI2, PHGDH, PHKB, PKP3, PLXDC1, PLXNB1, PMP22, PNOC, PODXL, PPFIBP1, PPP1R9A, PRKAG2, PSG3, PTK2B, PTMA, RAB11FIP2, RAP2A, RBM42, RBMX, RFX1, RHOV, RIMS2, RNASEH2A, RNF34,
SGF29, SH3BP5, SLC22A1, SLC30A10, SLC38A6, SLC38A7, SLC5A6, SMARCD2, SPACA9, SRPK3, SSBP2, SSTR3, STIMATE, TBC1D1, TCTN3, TFDP2, TNK2, TRIM13, VAMP2, VWA7, WWOX, XYLB

Down-regulated or lower (81):
ABCC6, ADAR, AGTR1, AICDA, ANKRD2, APLNR, ARHGAP26, ARHGEF17, ARID5B, ART3, ASAH1, ASPH, ATP6V1D, ATP9A, B4GALT7, BABAM2, BBIP1, BBS7, BCAT1, BMP15, CACNA1I, CACNB1, CALCRL, CASP3, CD28,
CD7, CDC45, CDK5RAP3, CEP164, CHL1, CHRNA5, COL1A1, COX5A, CXCR1, DLEC1, DLGAP2, DNAAF2, DNAH6, DOK4, DR1, DYNLL1, EBP, EFHD1, EGFR, EIF3H, EMC8, FAM53B, FBXO5, FEV, FH,
GP2, GPR65, GTF2E2, HLA-DMA, HLA-DRA, HLA-F-AS1, ICAM3, KIAA0509, KRT31, KRT85, L1CAM, L1TD1, NCK2, NRP1, NRSN2, NUP188, PPP1R17, PTK2, PTPN12, PTPRF, RAB27A, SUB1, TBC1D31, TDRD3, TOP2A,
TRAM2, TSC22D3, TXNL4B, UBE3C, ZNF10, ZNF821
